Organism: Homo sapiens
Source: Enrichr library LINCS L1000 Chem Pert
Set type: genes differentially expressed after treatment with a drug or compound
Resource: https://clue.io/

Up-regulated or higher (21):
- ADH5 (alcohol dehydrogenase 5 (class III), chi polypeptide)
- ALDOB (aldolase, fructose-bisphosphate B)
- AMT (aminomethyltransferase)
- AMZ2 (archaelysin family metallopeptidase 2)
- APEH (acylaminoacyl-peptide hydrolase)
- BATF (basic leucine zipper ATF-like transcription factor)
- C6orf62 (chromosome 6 open reading frame 62)
- CBLL1 (Cbl proto-oncogene like 1)
- CCKAR (cholecystokinin A receptor)
- CDHR1 (cadherin related family member 1)
- CHCHD7 (coiled-coil-helix-coiled-coil-helix domain containing 7)
- DICER1 (dicer 1, ribonuclease III)
- DSG2 (desmoglein 2)
- DTL (denticleless E3 ubiquitin protein ligase adapter)
- ERLIN1 (ER lipid raft associated 1)
- GYS1 (glycogen synthase 1)
- INTS9 (integrator complex subunit 9)
- NOTCH1 (notch receptor 1)
- PTK2B (protein tyrosine kinase 2 beta)
- SERPINA6 (serpin family A member 6)
- SMC1A (structural maintenance of chromosomes 1A)

Down-regulated or lower (10):
- AURKA (aurora kinase A)
- BZW1 (basic leucine zipper and W2 domains 1)
- DAXX (death domain associated protein)
- EYA2 (EYA transcriptional coactivator and phosphatase 2)
- LDAH (lipid droplet associated hydrolase)
- NIPSNAP1 (nipsnap homolog 1)
- TBC1D31 (TBC1 domain family member 31)
- ZSCAN18 (zinc finger and SCAN domain containing 18)
- ZSCAN2 (zinc finger and SCAN domain containing 2)
- ZWILCH (zwilch kinetochore protein)

Gene list: CPC020 HT29 6H-mefloquine-10.0
